Adipocyte P62 Sqstm1 Opposite GSE100060 1
Mus musculus, Enrichr library RNAseq Automatic GEO Signatures Mouse

Study: GSE100060
Set type: genes differentially expressed between conditions of a GEO RNA-seq study

Up-regulated or higher (250):
Abca1, Abca8a, Abi3, Acot4, Acvrl1, Adamts1, Adap2, Adgrg3, Alox5ap, Angptl4, Antxr1, Apoc2, Apod, Apoe, Arhgap25, Arhgap45, Arhgdib, Arhgef6, Arrdc4, Asgr2, Axl, Bgn, Bhlhe40, C1ra, C1s1,
C2, C3, C4b, Casp12, Casp4, Cbx3-ps4, Ccn2, Cd14, Cd300c2, Cd302, Cd63, Cdh13, Cdh3, Cebpd, Cemip, Cfh, Cfi, Chi3l1, Chil3, Chrnb1, Cilp, Clca3a1, Clu, Cmtm3, Col16a1,
Colec12, Cp, Cpq, Crtap, Csf1r, Csf2rb, Csf2rb2, Ctla2a, Ctla2b, Ctsk, Cxcl15, Cxcl2, Cxcl5, Cyp1b1, Cyp2d22, Cyyr1, Depp1, Dkk3, Dpep1, Dusp6, Ecm1, Ednra, Efemp2, Egflam, Emilin1,
Entpd1, Epas1, Nbl1, Epha2, Ephx1, Errfi1, Esam, Fam110d, Fam180a, Fbln1, Fgfr1, Fgl2, Fkbp10, Flt4, Fmo2, Gabre, Galnt15, Gimap4, Gja1, Gkn3, Glipr1, Gm4548, Gm7721, Gpnmb, Gucy1a1,
Hand2, Havcr2, Hmgcs2, Hmox1, Hsd11b1, Icam1, Ifitm2, Igfbp4, Igfbp6, Ighg2b, Ighg2c, Ighm, Ighv1-15, Ighv1-26, Ighv1-4, Ighv1-5, Ighv1-59, Ighv1-72, Ighv1-75, Ighv1-80, Ighv1-82, Ighv10-3, Ighv2-6, Ighv2-9-1, Ighv5-17,
Ighv5-4, Ighv6-6, Igkv10-96, Igkv14-130, Igkv17-127, Igkv3-1, Igkv4-59, Igkv4-74, Igkv4-91, Igkv6-20, Iglv1, Il16, Il7r, Inhbb, Irak3, Irf8, Islr, Itih3, Jag1, Jak3, Jam2, Junb, Elk3, Klf10, Klhdc8b,
Lats2, Layn, Lbh, Ldb2, Lifr, Lpar6, Lsp1, Lum, Ly6d, Lyve1, Lyz2, Maff, Mamdc2, Marco, Marveld1, Mgp, Mitf, Mmp14, Mmp9, Mmrn1, Msc, Mst1r, Nat8f7, Ndrg1, Nfatc4,
Nfe2l2, Nmur2, Olfml1, Olfml3, Osmr, P2ry6, Parp3, Pear1, Peli2, Per1, Phyhd1, Pla1a, Pla2g7, Pla2r1, Plat, Plk2, Plpp3, Ccn3, Pnpla7, Pou2af1, Ppp1r3c, Prelp, Pros1, Psapl1, Ptgis,
Rcsd1, Rhoj, Zfp36, Ror1, Runx1, S100a9, Scara3, Sla, Serpina3i, Serpinf1, Serping1, Sfrp1, Sh3kbp1, Slc10a6, Slc16a11, Slc43a1, Slco2b1, Smoc2, Socs3, Sparcl1, Sphk1, St6gal1, Stat3, Stra6l, Sulf1,
Sult1a1, Tcp11l2, Thbs1, Thbs2, Thsd1, Thy1, Tlcd4, Tm4sf1, Tmem200b, Tnfrsf11b, Tnfrsf1a, Trip10, Trip6, Trp53inp1, Txnip, Vav3, Vcam1, Vdr, Vegfd, Vim, Vsir, Vtcn1, Wnk4, Zcchc24, Zfp36l2

Down-regulated or lower (250):
2700049A03Rik, 2700099C18Rik, Abo, AC132444.6, Acrbp, Anln, Arhgap11a, Arhgap24, Asf1b, Asrgl1, Atad2, Atad5, Atf7ip2, Atp13a4, Rad54l, Aurka, Aurkb, Bdh1, Bex1, Birc5, Bora, Brca2, Brip1, Bub1, Ccdc18,
Cchcr1, Ccna2, Ccnb2, Ccne2, Cdc20, Cdc25c, Cdc45, Cdc6, Cdca2, Cdca3, Cdca5, Cdca8, Cdk1, Cdkn3, Cdt1, Cenpa, Cenpe, Cenpf, Cenph, Cenpi, Cenpk, Cenpl, Cenpm, Cenpn, Cenpp,
Cenpu, Cep55, Chaf1a, Chaf1b, Chek1, Chek2, Chn2, Cip2a, Cited2, Ckap2, Ckap2l, Cks2, Clspn, Cntln, Ctc1, Cth, Cyp51, Dbf4, Dck, Depdc1a, Depdc1b, Derl3, Dgat2, Dhfr, Dlgap5,
Dna2, Dnaja4, Dnajc9, Dscc1, Dtl, Dut, E2f1, E2f7, E2f8, Ect2, Efcab11, Ercc6l, Esco2, Exo1, Ezh2, Fasn, Fbxo5, Fdps, Fen1, Fignl1, Gas2l3, Gins1, Gm10108, Gm12873, Gm13237,
Gm27218, Gm45038, Gmnn, Gpsm2, H1f0, H2-T13, H2ax, H2bc27, Hells, HIST1H2AP, Hmgb2, Hmgcs1, Hmgn2, Hmgn3, Hmmr, Hspa4l, Idi1, Incenp, Insig1, Rif1, Jpt2, Kbtbd6, Kif11, Kif15, Kif20b,
Kif22, Kif23, Kif2c, Kifc1, Klk1b24, Knstrn, Kpna2, Lig1, Lin9, Lrr1, Lrrd1, Mad2l1, Mastl, Mcm10, Mcm3, Mcm4, Mcm5, Mcm6, Mcm8, Melk, Mis18bp1, Mki67, Mme, Mns1, Mre11a,
Mthfd2, Mxd3, Nasp, Ncapd3, Ncapg, Ncapg2, Ncaph, Ndc80, Neil3, Nek2, Nrep, Nrip3, Nusap1, Odc1, Oip5, Orc1, Orc6, Osbpl6, Oxct1, Paqr8, Parpbp, Pask, Pate9, Pbk, Pclaf,
Pcna, Pcp4l1, Phf19, Pimreg, Pak1, Plk4, Pmf1, Pnpla3, Pold2, Pole2, Rpa2, Prim1, Prim2, Prom2, Ptprz1, Racgap1, Rad51ap1, Rad51c, Rad54b, Rarres1, Rbl1, Rfc3, Rfc4, Rfc5, Rmi2,
Rrm1, Sack1d, Sapcd2, Sass6, Saxo6, Sclt1, Selenbp2, Sgo1, Sgo2a, Shcbp1, Ska1, Ska2, Ska3, Slc52a3, Smc2, Smc4, Acat2, Spag5, Spc24, Spc25, Spdl1, Spink5, Sqle, Ssx2ip, Stmn1,
Suox, Tacc3, Tbc1d31, Tcf19, Tedc1, Tent5d, Timp4, Tipin, Tk1, Tmpo, Top2a, Tox2, Tpx2, Treh, Trim59, Ttk, Tuba1b, Tyms, Ube2c, Uhrf1, Usp1, Rad51, Zdhhc2, Zfp367, Zgrf1
